Organism: Homo sapiens
Source: Enrichr library LINCS L1000 Chem Pert Consensus Sigs
Set type: genes differentially expressed after treatment with a drug or compound
Resource: https://maayanlab.cloud/sigcom-lincs/#/Download

Up-regulated or higher (243):
PITX1 SYNGR3 NFIB RTN1 FOCAD GPX3 EIF1AY COX7A1 PTCH1 GSTM3 LMO4 SNX10 CLEC2B WWC3 ETV5 CXCL1 DNAJC6 ALB KLF11 RELN SLC19A2 LGR4 CRYBG3 STMN2 HNRNPA1
TSPAN7 CDH1 MCTP1 GOLT1B KCNK3 VAT1 MFAP4 GPATCH8 PLXND1 FXYD6 NUCKS1 CLDN5 DACT1 PHLDA1 OLFM4 APOB KDM5D IQGAP2 CLEC3B PROM1 CCL4 SYT1 WEE1 ARG2 COL6A2
INHBB SERINC3 KCNJ2 VWF PWP1 GRK5 ST18 NR2F6 NPTX2 ASPH CD93 CADM1 PLAAT1 RCBTB2 PSMD13 ERG AIM2 APOH PER3 ELMO1 HMGB1 AP3S1 MXRA7 CETN3 CORO1A
VPS4B USP9Y RBM26 MAP4K4 ENTPD1 RCAN2 CREB3L2 WWOX CEACAM6 FKBP1B ADGRG6 ALOX5 NUAK1 MAPKAPK2 IGFBP5 PPP2R3C MGP ACTA2 CLIC3 FZD6 FGA NAP1L2 STC1 MALT1 LRRFIP1
TTR SPINK1 SLC24A3 CXCL9 MTF2 DUSP22 ZIC1 RAB25 BLNK EGLN3 HEBP2 BGN INSR PSCA FRZB GBP2 TAF1D GPX7 CCP110 PCDH17 ALDH1A1 FCGBP SLC2A3 HHEX EPHA2
KLF6 ENPP4 CAMK2N1 IL17RB GNPTAB IGFBP1 SERPINB1 CEMIP2 RIMS3 EIF5B CCDC68 GCHFR IRS1 VLDLR EBAG9 PTP4A3 KRT13 APOA2 TSPAN6 NFKBIB PBX1 KIF5C RNH1 HSPA13 GALC
TMEM45A CDH5 KDSR FKBP11 COQ8A PLK2 TAX1BP1 EGR1 UBL3 HSD17B2 SPARCL1 PLCG2 SYCP2 ZNF532 TBPL1 GNAS RTN3 ADM NCK1 ERO1A FGFR3 TSPAN4 ADGRF5 SPINK5 SSR4
PKIA CCN1 AKAP1 ANKRD46 CYP26B1 AFP ID1 CAV2 PAK3 SUPT3H FABP5 TMSB15A CLEC11A SPRY1 NAP1L3 ATF3 EPS8 NPDC1 GOLGA8H CAV1 SERPINF1 ADGRL4 PRKCQ TRAPPC6A ORM1
DDX3Y CKS1B NELL2 NEK3 EDN1 IRAK3 ACKR3 XYLT1 RCBTB1 ZC3H13 PEG3 SCG2 INA ELF3 CAST FGF13 CHAC1 HDAC9 LDB2 ASPN ADCY9 OLFM1 SAT1 TGFA ADGRG2
ASAP2 COL15A1 S100P FOXJ3 RBPMS BRD2 EMP1 GMFG ETV1 DST NUPR1 PLVAP ASS1 RPS26 WDR7 AHSG GTPBP8 FGG

Down-regulated or lower (248):
CD1E, CXCL14, FJX1, COLEC12, DIPK1A, RHOB, CCR1, NUP85, ELF4, SORD, PON2, ACAT2, HSPA6, VCAM1, NTS, CRYAB, ALOX15B, RGS2, SERHL2, RNF19B, VPS28, SWAP70, MCUB, AOC1, CSNK1D,
MMP8, TSPAN1, NME4, MARCKSL1, GPX1, KEL, PRDX2, CD74, IRAK1, CHST2, PKM, ARG1, FOXC1, NOTCH2, S100A2, PTX3, LGALS3BP, CDC42EP3, CX3CR1, PEA15, SMC1A, TNFAIP2, RBM23, LY86, FXYD1,
FADD, ITGA6, TGFBR2, HSPD1, ZNF586, LDHB, TACSTD2, MBOAT7, CD36, SLC22A4, PHB2, CNN3, EMX2, BASP1, KRT14, FCER2, CEBPA, BTBD3, IL7R, SLC7A11, OGN, MX2, MLLT11, PEX6, NPR1,
CHRNA1, CNTNAP2, POLR2I, HAVCR1, TXNRD1, RNF167, FCN1, E2F2, S100B, DLD, DNAJA1, ARID4B, MFSD12, USP18, ACSBG1, UBE2S, RFNG, PIP, LPXN, ZSCAN31, TNFRSF10B, GRB2, DEFA4, STAP1, ADAMTS1,
BBOX1, FADS2, ITGB2, HOXB2, C1QTNF3, PLTP, LUM, ANPEP, CD59, TLR4, CDC42EP4, LGALS2, LDOC1, TEX10, ITPRID2, MMP9, TYROBP, NPEPL1, ADD2, MS4A1, LTF, G6PD, SFRP4, S100A12, PDLIM7,
EIF3G, FPGS, TJP2, YME1L1, AQP1, EPHX2, PPOX, CHIT1, FOXO1, STUB1, HSPE1, CYC1, HSPA8, FSD1, SUV39H1, ATG3, CCNB1, BAG3, DNAJA3, BIN1, GSTT2, LRRC17, AKR7A2, GHR, ALDH1A2,
CGA, SOX9, PPIF, PLA2G7, IFIT1, HMG20B, NTRK2, RNASET2, ZW10, ALDH8A1, ERBB4, ELOVL5, CPS1, EIF3M, SLC43A3, IL6ST, ASCL1, LYPD1, UBE2M, SLC44A4, MYBPC1, DNAJB1, HMOX1, KRT17, PMP2,
HLA-DQA1, ISG15, PRAME, CLIC4, CXCL13, TNNT1, TMEM259, SC5D, KLK7, PBK, MAP7, AKR7A3, ZDHHC6, PDLIM4, IGF1, HBP1, KCNN4, MAPK1IP1L, ERBB2, TOMM34, WFDC2, RELB, TRIM22, MOBP, TNFAIP6,
DSP, TPD52L1, SPON1, CTSS, S100A6, TRAPPC3, MSMB, NNMT, CCR7, KLK5, SLC14A1, WT1, MMP7, RRS1, PSIP1, ACO2, MARCKS, ALCAM, KLK6, SCRG1, QPRT, STAT6, DYNLT1, MFHAS1, MSN,
SLC27A2, AQP4, SRGN, GCLM, DNMT1, IGFALS, CHL1, SNX7, RNASE1, LPAR1, COL4A2, DHCR7, MLF2, CDH11, HBB, CD22, PC, FADS3, TNC, ACP5, FAM3C, TRIM38, DSC1

Gene set: Tropapride
